Organism: Mus musculus
Source: Enrichr library Gene Perturbations from GEO
Set type: genes differentially expressed after knockdown, knockout, mutation or overexpression of the named gene
Resource: http://www.ncbi.nlm.nih.gov/geo/

Up-regulated or higher (313):
Aco2 Acta1 Acta2 Actb Actc1 Actg1 Actn3 Actr3 Ahnak Akirin2 Aldoa Amot Anapc5 Angptl2 Ankrd1 Anxa1 Anxa2 Anxa5 App Arf1 Arl2bp Arl6ip5 Arpc2 Atf4 Atp1b3
Atp2a1 Atp5f1a Atp5po Basp1 Bgn Bin1 Bzw2 C1qa C1qc C1qtnf3 Cacng1 Camk2b Capns1 Casq1 Cbfb Ccl2 Ccl21a Cd53 Cd63 Cd74 Cd93 Cd99 Cdc42 Cdkn1c Cfd
Chd4 Chrnb1 Clic1 Cltc Cog6 Col15a1 Col1a1 Col1a2 Col3a1 Col4a1 Col4a2 Col5a1 Col5a2 Col6a1 Col6a2 Col6a3 Col8a1 Coro1c Cox5b Cox6c Crip1 Csnk1a1 Csrp3 Cst3 Cstb
Ctdsp2 Ctnnb1 Ctsb Ctsd Ctss Cyba Cyc1 Dag1 Dcn Ddb1 Ddx17 Dnaaf10 Dpt Dscaml1 Dynll1 Eef1a1 Eif2s3x Eif4a3 Eln Emp1 Eno3 Fbn1 Fhl1 Fkbp1a Gapdh
Gas1 Gatm Glrx3 Gm10221 Gm11353 Gm11847 Gm15772 GM19558 GM20341 Gm6570 Gnai2 Gnas Gng5 Gpc1 Gpx3 Gsk3a Gsn H19 H2-Aa H2-Ab1 H2-Eb1 H3f3b Hif1a Hmgn1 Igf2
Igf2r Igkc Igkj1 Il10rb Itgb1 Itm2a Jund Krt4 Laptm4a Ldha Lgals1 Lgals3 Lgmn Lmna Lmo7 LOC674800 Lum Ly6a Ly6e Lyz2 Macf1 Maged2 Map1lc3a Marcks Mef2d
Meg3 Mgp Micos10 Morf4l2 Mpeg1 Mrfap1 Msn Mt2 Psap Myadm Myh1 Myh3 Myh7 Myl1 Myl12a Myl2 Myl4 Myod1 Myog Myom1 Myoz1 Ndufb3 Nisch Nnt Npm1
Nrep Nucleolin Ogn Oxct1 Pabpc1 Pcbp1 Pdha1 Pdk4 Pdlim3 Peg3 Pkm Plec Plp2 Pnrc2 Postn Ppia Prkar1a Prmt1 Prnp Psmd7 Ptma Ptp4a2 Pvalb Rac1 Rack1
Rad21 Ran Rbm3 Rflnb Rhob Rpl10 Rpl10a Rpl13 Rpl18 Rpl19 Rpl21 Rpl22l1 Rpl23a Rpl27a Rpl27a-ps4 Rpl28 Rpl3 Rpl34 Rpl36 Rpl37 Rpl41 Rpl5 Rpl6 Rpl7 Rpl7a
Rpl8 Rplp0 Rps10 Rps11 Rps15a Rps16-ps2 Rps18-ps6 Rps19 Rps2 Rps23 Rps24 Rps26 Rps27a Rps27rt Rps28 Rps3 Rps3a1 Rps5 Rps6 Rps7 Rrad Rsrp1 Rtn4 Ryr1 S100a11
S100a4 S100a6 Sar1a Serpinb6a Serpinh1 Sfr1 Sgcg Spp1 Shisa5 Slc25a36 Slc25a4 Smdt1 Snrpb Snrpd2 Snx3 Snx6 Sparc Sparcl1 Add1 Srsf5 Sspn Strn3 Sun2 Surf4 Svil
Sypl1 Sypl2 Tagln2 Tmem119 Tmem38b Tmod3 Tmsb10 Tmsb4x Tnnc2 Tnni1 Tnnt1 Tnnt3 Top1 Tpi1 Tpm4 Tpt1 Trp53inp2 Tuba1a Tuba1b Tuba1c Tubb2a Tubb3 Tubb5 Tubb6 Tyrobp
U2af2 Ubb Ubc Ube2r2 Uqcrc2 Uqcrh Uqcrq Wdr1 Ybx1 Ywhag Ywhaz Zbtb20 Zfand5

Down-regulated or lower (287):
0610005C13Rik Aadac Aass Abcc3 Abcd3 Acaa1b Acaa2 Acadm Acly Acyp2 Adh1 Adh5 Adss1 Agt Ahcy Ahsg Akr1c13 Akr1c6 Akr7a5 Alas1 Alb Aldh1a1 Aldh2 Aldh7a1 Aldob
Ambp Ang Apoa1 Apoa2 Apoa4 Apoa5 Apoc1 Apoc2 Apoc4 Apoe Apof Apoh Arg1 Asgr1 Tat Atp5c1-ps Bhmt Bnip3 C3 C4a C4bp C8g C9 Ca3 Cat
Cd1d2 Cdo1 Cebpa Ces1c Ces1d Ces3a Cfhr1 Cfhr4 Cfi Chchd10 Chpt1 Cideb Clu Cmbl Comt Coq10a Cox7b Cox7c Cp Cps1 Cpt1a Csad Scp2 Cyb5a Cyb5r3
Cyp1a2 Cyp2a12 Cyp2a5 Cyp2c50 Cyp2c67 Cyp2c70 Cyp2d10 Cyp2d12 Cyp2d26 Cyp2e1 Cyp2f2 Cyp3a11 Cyp3a13 Cyp3a16 Cyp3a25 Cyp4a12b Cyp4v3 Cyp7b1 Dbi Ddt Dhrs4 Dmgdh Dmpk Ech1 Eef1a2
Egln1 Elovl2 Elovl5 Ephx1 Ephx2 Errfi1 Etfdh Ethe1 F12 F2 F5 F9 Fabp1 Fads1 Fah Fbp1 Fga Fgb Fgg Fggy Fkbp8 Fmo5 Ftl1-ps2 G6pc1 Gaa
Gabarapl1 Gc Gcdh Gjb1 Gjb2 Glo1 GM19491 Gnmt Grcc10 Grina Gsta2 Gsta3 Gstk1 Gstm1 Gstm3 Gstp1 Gstt1 Gstz1 H2-D1 H2-K1 H2-K2 H2-Q10 Hagh Hal Hamp
Hba-a1 Hbb-b2 Hc Herpud1 Hgd Hgfac Hp Hpn Hpx Hsd11b1 Hsd17b12 Hsd17b4 Hsd3b5 Hsd3b7 Idh2 Igf1 Igfbp2 Igfbp4 Inhca Inmt Itih2 Itih3 Itih4 Jtb Kng1
Lcat Ldb3 Ldhb LOC100048884 Lonp2 Lrg1 Ltbp4 MARC2 Mgst1 Msrb1 Mug1 Mug2 Mug3-ps Mup3 Mup4 Mup5 Mup7 Myh4 Myl3 Nat8f1 Ndufs6 Ndufv1 Nherf1 Nnmt Oat
Orm1 Orm2 Otc Pah Pcbd1 Pck1 Pcyt2 Pemt Pgrmc1 Phyh Pigr Pipox Pla2g12a Plg Pnpla2 Rbp4 Pon1 Prdx1 Prdx6 Prdx6b Proc Ptms Ptp4a3 Pxmp2 Pygm
Pzp2 Qdpr Rarres2 Rbm38 Rdh7 Reep6 Retreg2 Rgn Rnase4 Rpl37a Scd1 Sdhc Selenbp1 Serpina1a Serpina1b Serpina1c Serpina1e Serpina3c Serpina3m Serpina6 Serpinc1 Serpind1 Serping1 Slc10a1 Slc22a1
Slc22a30 Slc25a1 Slc25a15 Mup1 Slc25a20 Slc25a25 Slc25a39 Slc25a47 Slc27a2 Slc2a2 Slc35d1 Slc38a4 Slc6a13 Slc7a2 Sod1 Srebf1 Stard10 Tdo2 Tef Tff1 Thrsp Timm23 Tlcd4 Tle5 Tmem205
Tpm2 Tst Ttr Ugdh Ugt1a10 Ugt2b34 Ugt2b5 Uox Upp2 Vkorc1 Vtn Wfdc21

Gene set: Dmd Deficiency mouse GSE897 sample 910
Study: GSE897
